# BRD-K02708799_GSK-1059615_A549_24_h_1.11_um

Organism: Homo sapiens
Source: Harmonizome dataset LINCS L1000 CMAP Signatures of Differentially Expressed Genes for Small Molecules
Set type: small molecule perturbation
Association: gene-small molecule associations by differential expression of gene following small molecule perturbation
Measurement: gene expression by L1000 assay

Increased expression (84):
FABP4 GPRC5B 1060P11.3 ISG15 TFF1 HLA-E MGLL GRN NT5E ANXA4 RGS2 SMAD3 CXCL9 CRIP1 FBN1 CA12 MGP SHTN1 GPX4 TIMP1 SPARC IFI6 CES1 AMOTL2 TSPAN4
SGK1 TRAPPC6A SFRP1 KDELR3 GSN BSG ZFP36L1 UGDH SH3BGRL DUSP6 CDK19 IRS2 KRT8 APOD F2RL1 SERPINE1 LINC00342 BTG1 ADH1B B4GALT1 TIAM1 MTUS1 SAT1 COL4A2 AGR2
HSPA2 SRGN CAV1 TCEA2 GABARAPL1 BEX3 LXN CCNE2 ASPN NAV2 HSD17B11 TFPI LGALS8 STC1 CAV2 ZNF91 KAT6B LDOC1 EIF5A MMD EFEMP1 CCL5 PLS3 POSTN IGFBP7
MXRA7 KCNJ2 PGLS TNFRSF21 MARCKS MBP RALGDS CXCR4 CCNG2

Decreased expression (62):
- HLA-DQB1 (major histocompatibility complex, class II, DQ beta 1)
- MNDA (myeloid cell nuclear differentiation antigen)
- PSAT1 (phosphoserine aminotransferase 1)
- GRWD1 (glutamate rich WD repeat containing 1)
- GALNT2 (polypeptide N-acetylgalactosaminyltransferase 2)
- SCRG1 (stimulator of chondrogenesis 1)
- PIK3R1 (phosphoinositide-3-kinase regulatory subunit 1)
- S100A9 (S100 calcium binding protein A9)
- PCK2 (phosphoenolpyruvate carboxykinase 2, mitochondrial)
- ARHGEF3 (Rho guanine nucleotide exchange factor 3)
- YARS1 (tyrosyl-tRNA synthetase 1)
- SLC7A11 (solute carrier family 7 member 11)
- MYBPC1 (myosin binding protein C1)
- MAPK13 (mitogen-activated protein kinase 13)
- CTSZ (cathepsin Z)
- HLA-DQA1 (major histocompatibility complex, class II, DQ alpha 1)
- MSMB (microseminoprotein beta)
- CDA (cytidine deaminase)
- CEACAM6 (CEA cell adhesion molecule 6)
- GARS1 (glycyl-tRNA synthetase 1)
- S100A7 (S100 calcium binding protein A7)
- SATB1 (SATB homeobox 1)
- SLC39A8 (solute carrier family 39 member 8)
- KRT19 (keratin 19)
- RUBCNL (rubicon like autophagy enhancer)
- GYG1 (glycogenin 1)
- GPM6B (glycoprotein M6B)
- SHMT2 (serine hydroxymethyltransferase 2)
- GREM1 (gremlin 1, DAN family BMP antagonist)
- GNA15 (G protein subunit alpha 15)
- FKBP14 (FKBP prolyl isomerase 14)
- XPOT (exportin for tRNA)
- IARS1 (isoleucyl-tRNA synthetase 1)
- ZNF274 (zinc finger protein 274)
- PTN (pleiotrophin)
- GFOD1 (Gfo/Idh/MocA-like oxidoreductase domain containing 1)
- PHGDH (phosphoglycerate dehydrogenase)
- CXCL8 (C-X-C motif chemokine ligand 8)
- LMO4 (LIM domain only 4)
- S100A8 (S100 calcium binding protein A8)
- ARG2 (arginase 2)
- DENND1B (DENN domain containing 1B)
- PEA15 (proliferation and apoptosis adaptor protein 15)
- TFRC (transferrin receptor)
- CHAC1 (ChaC glutathione specific gamma-glutamylcyclotransferase 1)
- ADRB2 (adrenoceptor beta 2)
- IL13RA2 (interleukin 13 receptor subunit alpha 2)
- SLC3A1 (solute carrier family 3 member 1)
- BCAT1 (branched chain amino acid transaminase 1)
- SERPINA3 (serpin family A member 3)
- SPRR3 (small proline rich protein 3)
- RAC2 (Rac family small GTPase 2)
- CALML4 (calmodulin like 4)
- SLC1A4 (solute carrier family 1 member 4)
- GPER1 (G protein-coupled estrogen receptor 1)
- ASNS (asparagine synthetase (glutamine-hydrolyzing))
- JMJD6 (jumonji domain containing 6, arginine demethylase and lysine hydroxylase)
- GAL (galanin and GMAP prepropeptide)
- ALOX5 (arachidonate 5-lipoxygenase)
- WARS1 (tryptophanyl-tRNA synthetase 1)
- SERPINA1 (serpin family A member 1)
- IGFBP5 (insulin like growth factor binding protein 5)
